Gene set: TMEM89
Species: Homo sapiens
Database: Harmonizome dataset CM4AI KOLF21J CRISPRi Gene Perturbation Atlas
Description: transmembrane protein 89 (NCBI Entrez Gene Database, 440955)
Set type: gene perturbation
Association: gene-gene perturbation associations by differential expression of gene A following perturbation of gene B
Measurement: gene expression by RNA-seq

Increased expression (249):
NPNT, P2RY8, PIGS, NYAP2, PROKR1, SCGN, GPR55, OR52A5, HES3, SERPINE1, NOD2, FAM153A, SPDYE6, HHEX, PTP4A1, CATSPER3, MEOX1, VSX2, ERVFRD-1, NXPE4, IFIT2, CAPN11, LIPK, ATP13A5, CXorf65,
GJB1, MUC5B, NUDT18, ADAT3, FOXJ1, BMP5, CLCN1, HLA-DPA1, TMC2, RPEL1, FAM181B, ITIH6, RLN3, ARRDC2, TDRD6, SLC22A13, OLIG1, ADH1C, CA1, SP7, ANKRD34A, GCKR, TRPV5, CA7, RPL3L,
LHX6, SAXO5, KRT86, OR6F1, TMPRSS7, TFF2, IFIT1B, ACSL6, SLC25A5, WDR64, ASB9, ZNF441, CLDN16, YIPF7, GBP4, ERLN, NUDT4B, UBE2L5, CATSPERZ, CCDC163, MINAR2, MINAR1, TMEM271, RACK1, IRAG2,
MAGIX, TBX10, C15orf62, LRRC73, PABPC1L2A, ARMC12, PGA3, C7orf57, ARMS2, HSPB6, PDE1B, GZMA, AWAT2, NPIPB8, TMEM115, DLK2, GATA3, OR7D2, MRPS33, OSTN, PRDM6, CSAG3, MROH5, TUBA4B, CSF1,
SMC3, C1orf162, EMCN, FCN3, PTGIR, CYP1A1, CDHR4, SCML4, KLF1, SLC6A12, SLC6A13, CDH12, MAMLD1, POU2AF1, FAM222A, AQP4, GBA3, PYHIN1, GNA15, GAGE10, ERICH3, GRIN1, OPRK1, EXTL1, RIPK3,
EHF, XK, ISL2, THBD, HMGB4, INSL3, PLA2G2A, ADCY4, CXorf58, TMEM255A, ZNF831, EVI2A, FCER1A, RIIAD1, CCNI2, SLC38A1, ILDR2, TBX1, LOC124900192, KCNV1, LY96, TG, KLHDC8A, SLC6A20, ERH,
RIF1, SLC36A3, NTSR2, PAIP2, ANXA1, PSORS1C1, LPO, SLC7A4, GCM2, SLITRK3, LPA, GPRC5D, SHISA3, CACNG3, ICAM4, NRGN, ALLC, PRSS22, LIMS3, LY6G5C, CD8B, VTCN1, SPDEF, PLGLB2, PITX2,
ANKRD30A, XCR1, LCP1, RPL35A, HMCN2, TST, SLC25A26, GNRH1, CRIM1, POMZP3, LYRM7, ZNF287, TRIR, ARHGEF10L, SRRM1, RCE1, WTAP, AUTS2, ATP10D, NFE2L2, FBXO5, ZNF285, MRPL40, FMC1, MYO7A,
NRP2, GPR173, TUBA1B, CLDN1, LSM6, SYNDIG1L, C4orf50, HMGA1, ARPP19, STOM, GCNT2, RPL6, CSRP1, ERCC6L, ZMYND8, RNF150, SPATA6L, RAD51B, CDKN1C, MSRB1, PLCG1, FBXW5, CORO1C, PLA2G6, RBM6,
POP7, MRPL49, ABRAXAS2, MAK, UFC1, MYCL, TUNAR, MAP4, BST1, KLB, DDTL, RBM45, SDHC, ZNF282, RALGPS1, CPAMD8, METAP2, CHMP2B, TPT1, ASXL2, CHURC1, H1-10, RPS15A, MACC1

Decreased expression (116):
- FSD2 (fibronectin type III and SPRY domain containing 2)
- ETV4 (ETS variant transcription factor 4)
- KCNB1 (potassium voltage-gated channel subfamily B member 1)
- C6orf52 (chromosome 6 open reading frame 52)
- LRRC75B (leucine rich repeat containing 75B)
- RADX (RPA1 related single stranded DNA binding protein, X-linked)
- CPN1 (carboxypeptidase N subunit 1)
- NAGS (N-acetylglutamate synthase)
- SPATC1 (spermatogenesis and centriole associated 1)
- AHR (aryl hydrocarbon receptor)
- WDR81 (WD repeat domain 81)
- PTPRA (protein tyrosine phosphatase receptor type A)
- ARID5B (AT-rich interaction domain 5B)
- MMP21 (matrix metallopeptidase 21)
- MRPS14 (mitochondrial ribosomal protein S14)
- ADD1 (adducin 1)
- PPFIA1 (PPFI scaffold protein A1)
- ACADL (acyl-CoA dehydrogenase long chain)
- USP50 (ubiquitin specific peptidase 50)
- MAFA (MAF bZIP transcription factor A)
- HCST (hematopoietic cell signal transducer)
- C16orf86 (chromosome 16 open reading frame 86)
- DNAH2 (dynein axonemal heavy chain 2)
- CPLX1 (complexin 1)
- THSD1 (thrombospondin type 1 domain containing 1)
- DUSP13B (dual specificity phosphatase 13B)
- CXCL1 (C-X-C motif chemokine ligand 1)
- CORT (cortistatin)
- DUSP29 (dual specificity phosphatase 29)
- FAM133A (family with sequence similarity 133 member A)
- ULBP3 (UL16 binding protein 3)
- TMIE (transmembrane inner ear)
- NTRK1 (neurotrophic receptor tyrosine kinase 1)
- INHBA (inhibin subunit beta A)
- PLIN4 (perilipin 4)
- MITF (melanocyte inducing transcription factor)
- RASA4B (RAS p21 protein activator 4B)
- LRRC55 (leucine rich repeat containing 55)
- SOX30 (SRY-box transcription factor 30)
- NKPD1 (NTPase KAP family P-loop domain containing 1)
- IFITM10 (interferon induced transmembrane protein 10)
- CDC20B (cell division cycle 20B)
- LINC02762 (long independently transcribed non-coding RNA 2762)
- LCN2 (lipocalin 2)
- KLF5 (KLF transcription factor 5)
- RGN (regucalcin)
- ADAP1 (ArfGAP with dual PH domains 1)
- PIK3C2G (phosphatidylinositol-4-phosphate 3-kinase catalytic subunit type 2 gamma)
- SLC8A3 (solute carrier family 8 member A3)
- ADAM12 (ADAM metallopeptidase domain 12)
- C22orf23 (chromosome 22 open reading frame 23)
- GPHA2 (glycoprotein hormone subunit alpha 2)
- ZNF771 (zinc finger protein 771)
- ID4 (inhibitor of DNA binding 4)
- PMAIP1 (phorbol-12-myristate-13-acetate-induced protein 1)
- ADAMTS15 (ADAM metallopeptidase with thrombospondin type 1 motif 15)
- ZSCAN32 (zinc finger and SCAN domain containing 32)
- SOWAHC (sosondowah ankyrin repeat domain family member C)
- HEXIM2 (HEXIM P-TEFb complex subunit 2)
- ZNF280C (zinc finger protein 280C)
- LIMD1 (LIM domain containing 1)
- PTK7 (protein tyrosine kinase 7 (inactive))
- PHLDB1 (pleckstrin homology like domain family B member 1)
- PLEKHA2 (pleckstrin homology domain containing A2)
- SORL1 (sortilin related receptor 1)
- LRIG1 (leucine rich repeats and immunoglobulin like domains 1)
- FBXL4 (F-box and leucine rich repeat protein 4)
- ZNF222 (zinc finger protein 222)
- CHKB (choline kinase beta)
- CPQ (carboxypeptidase Q)
- SNRPB (small nuclear ribonucleoprotein polypeptides B and B1)
- SMAD5 (SMAD family member 5)
- KRTDAP (keratinocyte differentiation associated protein)
- NT5E (5'-nucleotidase ecto)
- ZNF491 (zinc finger protein 491)
- IGFBPL1 (insulin like growth factor binding protein like 1)
- PCNX2 (pecanex 2)
- COL4A1 (collagen type IV alpha 1 chain)
- ZCCHC2 (zinc finger CCHC-type containing 2)
- SRRT (serrate, RNA effector molecule)
- PSMB2 (proteasome 20S subunit beta 2)
- GDAP2 (ganglioside induced differentiation associated protein 2)
- TULP1 (TUB like protein 1)
- LRRC1 (leucine rich repeat containing 1)
- ANTXR2 (ANTXR cell adhesion molecule 2)
- DSC2 (desmocollin 2)
- KLF16 (KLF transcription factor 16)
- TRIL (TLR4 interactor with leucine rich repeats)
- TTC8 (tetratricopeptide repeat domain 8)
- SMURF2 (SMAD specific E3 ubiquitin protein ligase 2)
- UAP1L1 (UDP-N-acetylglucosamine pyrophosphorylase 1 like 1)
- JPT2 (Jupiter microtubule associated homolog 2)
- AHDC1 (AT-hook DNA binding motif containing 1)
- SREBF2 (sterol regulatory element binding transcription factor 2)
- RIPOR2 (RHO family interacting cell polarization regulator 2)
- DUOX1 (dual oxidase 1)
- PAQR9 (progestin and adipoQ receptor family member 9)
- SOBP (sine oculis binding protein homolog)
- CCT8 (chaperonin containing TCP1 subunit 8)
- MEDAG (mesenteric estrogen dependent adipogenesis)
- RHBDL1 (rhomboid like 1)
- PSMG2 (proteasome assembly chaperone 2)
- OSBPL2 (oxysterol binding protein like 2)
- RHBDF1 (rhomboid 5 homolog 1)
- STEEP1 (STING1 ER exit protein 1)
- PEX14 (peroxisomal biogenesis factor 14)
- C11orf98 (chromosome 11 open reading frame 98)
- ZNF791 (zinc finger protein 791)
- ELOF1 (elongation factor 1)
- BRSK2 (BR serine/threonine kinase 2)
- ELP3 (elongator acetyltransferase complex subunit 3)
- SEPTIN5 (septin 5)
- RABL2A (RAB, member of RAS oncogene family like 2A)
- IL1RAPL1 (interleukin 1 receptor accessory protein like 1)
- ANKRD45 (ankyrin repeat domain 45)
- EDNRB (endothelin receptor type B)
